# CPC012 PC3 6H-trichostatin a-10.0

Organism: Homo sapiens
Source: Enrichr library LINCS L1000 Chem Pert
Set type: genes differentially expressed after treatment with a drug or compound
Resource: https://clue.io/

Up-regulated or higher (86):
FRMPD1 RAB3GAP2 COL18A1 NT5DC2 IKBKE TMEM97 DCLK1 DNAH3 COCH C1QA ACO2 CCDC59 DSG2 ALDH1A3 CD8B IKBKB CA12 SEPTIN6 CORO1A CA4 GADD45A APEH APBB2 PRCP CCDC144A
CCND2 EPS8L1 TAF7L FLAD1 C1QB REX1BD AQP4 SLC35F6 ADD3 CACNA1F CHRDL1 DICER1 CASKIN2 KCNQ1 ANGEL2 GOLGA1 GRK6 AP1S1 ALAS1 MAP3K4 CHKB MELK H4C4 PTK2B LHFPL6
ZNF586 GNB5 FBXL14 ARID1A DR1 ISOC1 APOE STUM CACNA1D GTF2E2 STX1A THAP12 GYPA ZNF451 NABP2 PROS1 NOTCH1 EDA ATP6V1D KLHL35 CCND1 VCAM1 CAPN9 ITGA2 HDAC6
ABRAXAS2 NPY FBXL12 AP3S2 ARHGAP28 CAMK2B CCNA1 UBE2C PLS1 LDHC C11orf71

Down-regulated or lower (47):
- BTK (Bruton tyrosine kinase)
- CROCC (ciliary rootlet coiled-coil, rootletin)
- ARHGAP25 (Rho GTPase activating protein 25)
- AKAP13 (A-kinase anchoring protein 13)
- HMBS (hydroxymethylbilane synthase)
- GRIN1 (glutamate ionotropic receptor NMDA type subunit 1)
- MAPKAPK2 (MAPK activated protein kinase 2)
- TCERG1 (transcription elongation regulator 1)
- GABRR2 (gamma-aminobutyric acid type A receptor subunit rho2)
- ATP6V0E1 (ATPase H+ transporting V0 subunit e1)
- TMCO1 (transmembrane and coiled-coil domains 1)
- HROB (homologous recombination factor with OB-fold)
- METRN (meteorin, glial cell differentiation regulator)
- NRAS (NRAS proto-oncogene, GTPase)
- TSPAN4 (tetraspanin 4)
- PRR14L (proline rich 14 like)
- APOBEC3G (apolipoprotein B mRNA editing enzyme catalytic subunit 3G)
- DMAC2L (distal membrane arm assembly component 2 like)
- KNG1 (kininogen 1)
- FTSJ1 (FtsJ RNA 2'-O-methyltransferase 1)
- CAMK2B (calcium/calmodulin dependent protein kinase II beta)
- CASP3 (caspase 3)
- ZNF473 (zinc finger protein 473)
- ADD3 (adducin 3)
- EIF3M (eukaryotic translation initiation factor 3 subunit M)
- JMJD6 (jumonji domain containing 6, arginine demethylase and lysine hydroxylase)
- GNPDA1 (glucosamine-6-phosphate deaminase 1)
- AURKA (aurora kinase A)
- LYRM1 (LYR motif containing 1)
- BMP7 (bone morphogenetic protein 7)
- FXYD7 (FXYD domain containing ion transport regulator 7)
- RFX5 (regulatory factor X5)
- SH3BP5 (SH3 domain binding protein 5)
- NPAS2 (neuronal PAS domain protein 2)
- ALX3 (ALX homeobox 3)
- BHLHE40 (basic helix-loop-helix family member e40)
- C2CD2 (C2 calcium dependent domain containing 2)
- PCM1 (pericentriolar material 1)
- RECK (reversion inducing cysteine rich protein with kazal motifs)
- CDK5RAP3 (CDK5 regulatory subunit associated protein 3)
- HUS1 (HUS1 checkpoint clamp component)
- ACSBG1 (acyl-CoA synthetase bubblegum family member 1)
- ADM (adrenomedullin)
- DNAJC4 (DnaJ heat shock protein family (Hsp40) member C4)
- HFE (homeostatic iron regulator)
- AMACR (alpha-methylacyl-CoA racemase)
- LINC01565 (long independently transcribed non-coding RNA 1565)
